Gene set: LJP006 HS578T 3H-saracatinib-10
Species: Homo sapiens
Database: Enrichr library LINCS L1000 Chem Pert
Set type: genes differentially expressed after treatment with a drug or compound
Resource: https://clue.io/

Up-regulated or higher (27):
ASNS, CFB, CHAC1, CHI3L1, DDIT4, GAS1, GFOD1, GJA1, GRB14, IFITM1, IGFBP2, OLFM1, PDZRN3, PHLDA1, PPP1R3C, PSAT1, SCD, SCNN1A, SELENOP, SERPING1, SLC39A8, TCFL5, TFPI2, TSC22D3, TSPAN13,
WT1, XIST

Down-regulated or lower (34):
- ALCAM (activated leukocyte cell adhesion molecule)
- AMIGO2 (adhesion molecule with Ig like domain 2)
- CCL2 (C-C motif chemokine ligand 2)
- CCN1 (cellular communication network factor 1)
- CCN2 (cellular communication network factor 2)
- CD59 (CD59 molecule (CD59 blood group))
- COQ8A (coenzyme Q8A)
- CRIM1 (cysteine rich transmembrane BMP regulator 1)
- CXCL8 (C-X-C motif chemokine ligand 8)
- DDX17 (DEAD-box helicase 17)
- DDX3Y (DEAD-box helicase 3 Y-linked)
- DEGS1 (delta 4-desaturase, sphingolipid 1)
- EDN1 (endothelin 1)
- EIF1AY (eukaryotic translation initiation factor 1A Y-linked)
- ID1 (inhibitor of DNA binding 1)
- ID2 (inhibitor of DNA binding 2)
- ID3 (inhibitor of DNA binding 3)
- IER3 (immediate early response 3)
- KMO (kynurenine 3-monooxygenase)
- KRT81 (keratin 81)
- MDFIC (MyoD family inhibitor domain containing)
- NFKBIA (NFKB inhibitor alpha)
- NPR3 (natriuretic peptide receptor 3)
- NQO1 (NAD(P)H quinone dehydrogenase 1)
- NRIP1 (nuclear receptor interacting protein 1)
- OAT (ornithine aminotransferase)
- PDE4B (phosphodiesterase 4B)
- PHACTR2 (phosphatase and actin regulator 2)
- PROM1 (prominin 1)
- PTGER4 (prostaglandin E receptor 4)
- SLC26A2 (solute carrier family 26 member 2)
- SYNM (synemin)
- TMC5 (transmembrane channel like 5)
- TNFAIP3 (TNF alpha induced protein 3)
